Organism: Rattus norvegicus
Source: Enrichr library DrugMatrix
Set type: genes differentially expressed in rat or human cells and tissues after a compound
Resource: https://ntp.niehs.nih.gov/drugmatrix/

Up-regulated or higher (323):
Abra, Acaa1b, Acaa2, Acadm, Acads, Acadvl, Acox1, Acsl1, Acsm2, Acss2, Acy1, Adprhl1, Agl, Agxt2, Aifm1, Akr1a1, Akr7a3, Ankmy2, Anpep, Apoe, Arf5, Arl8b, Atic, Atp1b1, Atp2b1,
Atp5f1a, Atp5f1c, Atp5f1d, Atp6v1c1, Atp6v1h, Bag3, Bckdhb, Bri3, Bsg, Btf3, Bzw2, Calb1, Calm3, Canx, Card19, Casq2, Cavin3, Ccdc47, Ccni, Cd36, Cd63, Cdc42, Cdkn1a, Ces1c, Ciapin1,
Cidea, Cisd1, Ckm, Clcc1, Clk4, Clpx, Cltrn, Clu, Comt, Copb2, Coq9, Cox7a2l, Cox7b, Cpd, Cpt1b, Cs, Csde1, Cstb, Ctbp1, Ctdsp1, Ctsd, Ctsh, Ctsl, Cyp2e1, Cyp4b1,
Cyp4f6, Dcn, Dcxr, Ddc, Ddi2, Ddit4l, Ddx27, Decr1, Defb1, Dhrs7c, Dnpep, Dohh, Dpp7, Dusp7, Echs1, Eef1b2, Eef2, Egf, Eif3g, Eif4ebp1, Eif5, Emc3, Epcam, Ezr, Fbp1,
Fbxo11, Fbxo6, Fitm1, Fmo1, Folr1, Fth1, Fundc1, Furin, Fxyd2, G6pc1, Gadd45a, Galnt11, Gatm, Gclc, Gda, Glul, Gmpr, Gnpat, Got2, Gpc1, Gpcpd1, Gpihbp1, Gpx3, Grhpr, Gsta2,
Gstp1, Gstt3, Hadh, Hao2, Hddc3, Herpud1, Hhatl, Hk1, Hprt1, Hrc, Hsf1, Hspa5, Hspa8, Hspb8, Hspe1, Ibsp, Ift81, Igfbp3, Ipo13, Itga7, Ivd, Ivns1abp, Jade1, Jup, Kcnk3,
Kiaa1191, Klf15, Klf9, Krt7, Lamb2, Lamtor1, Lamtor2, Ldb3, LOC494529, LOC685548, LOC690109, Lrp2, Lrpap1, Lrpprc, Macrod1, Maf1, Mccc1, Mdh1, Mfn2, Micos10, Mims1, Mllt6, Mpc1, Mrpl30, Mrpl45,
Mrpl9, Mrps16, Mrps25, Mrps35, Mrps5, Mrps7, Mtarc2, Mxd4, Mybpc3, Myl3, Mylk3, Mypn, Nap1l4, Napa, Ndrg1, Ndufb5, Nedd8, Nipsnap1, Nit1, Nnt, Nop53, Npm1, Nptxr, Nrbp2, Obscn,
Pah, Pbld1, Pccb, Pck1, Pde4dip, Pdia3, Pdk1, Pdk4, Pdlim3, Pebp1, Penk, Pfdn5, Pgk1, Phb2, Phldb1, Phpt1, Pklr, Plcg1, Plpp3, Plxnb1, Pmpca, Pnpla2, Ppfibp1, Ppif, Ppp1cb,
Ppp2ca, Ppp2r1b, Prodh1, Prodh2, Psma1, Psma6, Psmc5, Psmd12, Psmd2, Psmd3, Psmd6, Ptgr1, Pts, Puf60, Pxmp2, Rab11fip5, Rack1, Rbis, Rd3l, RGD1564906, Rhot1, Rida, Rnf114, Rock2, Rpl10,
Rpl21, Rpl23, Rpl6, Rps10, Rps11, Rps15, Rps20, Rps6kb1, Rps8, RT1-Da, RT1-DMb, Rtl8a, Samm50, Scn7a, Scoc, Sdcbp, Sec31a, Selenop, Sesn1, Sf3b2, Sgcb, Sh2b1, Sirt5, Slc12a7, Slc19a1,
Slc22a1, Slc25a4, Slc3a1, Slc4a3, Slc6a8, Smap2, Snw1, Sod1, Spcs3, Spp2, Srsf11, Srsf5, St3gal5, Stat3, Stau1, Suclg1, Sult1c2a, Swi5, Tcp1, Tcp11l2, Tfam, Tmem147, Tmem38a, Tnfsf12, Tnni3,
Tob2, Tor1aip1, Tpt1, Trim63, Trnt1, Tsc22d1, Tsc22d3, Tst, Uap1l1, Ube2b, Ube2g2, Ube2z, Ubxn6, Umod, Usp2, Vdac2, Vegfb, Wbp1l, Wbp2, Xirp1, Ypel3, Zbtb7a, Zfp330

Down-regulated or lower (277):
Acadl, Acp6, Acta1, Acta2, Actn2, Actr10, Adora3, Akt1, Alas1, Alas2, Anxa1, Apln, Apoo, Araf, Arhgap21, Arl2bp, Atf3, Atp5mc3, Atp5mf, Atp5po, Baat, Bag2, Banf1, Bola3, Bpgm,
C13h1orf115, C1h11orf58, Calm2, Capg, Cav1, Cavin2, Ccdc141, Ccdc80, Ccl2, Ccn2, Ccnd2, Ccng1, Cep19, Cfl1, Chchd3, Chpt1, Chst10, Coa5, Col4a1, Col4a5, Col5a1, Col6a1, Col6a3, Copz2, Coq3,
Coq5, Cox5a, Cox6a2, Cox8b, Csrp3, Ctsf, Dennd5a, Depp1, Dlat, Dlc1, Dnajc15, Dsp, Dstn, Dusp3, Dyrk2, Egln1, Egln3, Ehd1, Ehd2, Eif2s2, Eln, Fads3, Fam111a, Fez2, Fhl1,
Fhl2, Fkbp1a, Flna, Fos, G0s2, Gask1b, Gclm, Gja1, Glod5, Grn, Hacd1, Hadhb, Hdip1, HIAT1, Hikeshi, Hopx, Hrg, Hspb6, Hspb7, Htra3, Id3, Idh3a, Idh3g, Igfbp5, Il16,
Inhbe, Inpp5a, Isg20l1, Isyna1, Itm2c, Jam2, Jtb, Jun, Kcnt1, Kdelr2, Kgd4, Klc1, Klhl7, Pnp, Kmt2b, Lama4, Lamb1, Ldha, Ldhal1, Lgals1, Lmod2, LOC100910973, Loxl1, Ltbp4, Luc7l2,
Lum, Mag, Marcks, Mcee, Mdh2, Med1, Mef2a, Memo1, Mfap5, Mgp, Mlip, Mmp2, Mrfap1, Mrpl18, Mrpl28, Mrpl32, Mrps23, Mrps28, Mrps33, Myadm, Myh9, Ndufa10l1, Ndufa3, Ndufa5, Ndufb10,
Ndufb11, Ndufb8, Ndufs7, Nedd4, Nfib, Nid2, Nlgn2, Nme2, Nrep, Nudt4, Obscn, Ola1, Ostf1, Pabir1, Pacc1, Park7, Pcbp1, Pcca, Pcdh19, Pcolce, Pecr, Pef1, Pgam1, Plbd1, Plk2,
Plpp7, Plxnd1, Pmp22, Pofut2, Pon2, Pop5, Popdc2, Postn, Ppa1, Prdx1, Prdx2, Prph, Prr14, Psma2, Psmb7, Psme1, Ptgis, Ptp4a3, Pxdn, Raly, Rarres2, Rbm22, Rcan2, Retsat, Rexo2,
RGD1561181, Rgs5, Rhoa, Rhobtb2, Rhoc, Rnase4, Rnf10, Rnpep, Rpl29, Rpl32, Rpl35a, Rps17, Rps19, Rps3a, Rps6, Rpsa, Rrad, S100a4, Sdhb, Sdhd, Selenof, Sert1, Sh3bgr, Slc25a3, Slc35f5,
Slc4a1ap, Sln, Snrnp27, Son, Sorbs1, Sox18, Sparc, Sparcl1, Sptbn1, St3gal6, Stard7, Stmn1, Sub1, Sulf2, Tacr1, Tagln2, Tcf4, Tfrc, Tgm2, Timm8a1, Tle5, Tmcc2, Tmed2, Tmed7, Tmed9,
Tnks2, Tns1, Tomm22, Tpd52l1, Tpm4, Tppp3, Trappc2, Tspan12, Tuba1b, Tubb5, Txn1, Txnip, Unc119, Uqcc2, Uqcrc2, Uqcrh, Vdac3, Vim, Vps51, Vwf, Wdr83os, Wtap, Ybx3, Ywhah, Zdhhc4,
Zfand6, Zfp36l1

Gene set: Fluphenazine-22 mg/kg in Corn Oil-Rat-Heart-5d
